Organism: Homo sapiens
Source: Harmonizome dataset Carcinogenome Chemical Perturbation Carcinogenicity Signatures
Set type: small molecule perturbation
Association: gene-small molecule perturbation associations by differential expression of gene following small molecule perturbation
Measurement: gene expression by L1000 assay

Increased expression (16):
CCP110, TXNL4B, CCL2, KDM5A, FCHO1, PRKCQ, TUBA3E, SART1, SLC75A1, TPD52L2, TBC1D31, NOSIP, HBB, DEF8, TEX10, THAP4

Decreased expression (11):
- CHIC2 (cysteine rich hydrophobic domain 2)
- CDKN1B (cyclin dependent kinase inhibitor 1B)
- C2CD5 (C2 calcium dependent domain containing 5)
- ATP6V1D (ATPase H+ transporting V1 subunit D)
- ARID4B (AT-rich interaction domain 4B)
- MSMO1 (methylsterol monooxygenase 1)
- IFRD2 (interferon related developmental regulator 2)
- NGRN (neugrin, neurite outgrowth associated)
- SGK1 (serum/glucocorticoid regulated kinase 1)
- HS2ST1 (heparan sulfate 2-O-sulfotransferase 1)
- MTERF3 (mitochondrial transcription termination factor 3)

Gene list: CRCGN017_MCF10A.WT.HP_24H:C16
acrolein 102.99 um perturbation at 24 h in MCF10A.WT.HP (Carcinogenome)
